Gene list: AF-33-AM86_1uM
Species: Homo sapiens
Database: Harmonizome dataset NIBR DRUG-seq U2OS MoA Box Gene Expression Profiles
Description: Dose=1uM, Diltiazem, L-Type Calcium Channel Blockers targeting CACNA1C, CACNA1S (Novartis, 39186)
Link: https://pubchem.ncbi.nlm.nih.gov/compound/39186
Set type: drug perturbation
Association: gene-drug perturbation associations by differential expression of gene following drug perturbation
Measurement: gene expression by RNA-seq

Increased expression (13):
- UBA52 (ubiquitin A-52 residue ribosomal protein fusion product 1)
- RPS27 (ribosomal protein S27)
- RNF181 (ring finger protein 181)
- ELOB (elongin B)
- ECI1 (enoyl-CoA delta isomerase 1)
- NME1 (NME/NM23 nucleoside diphosphate kinase 1)
- FAU (FAU ubiquitin like and ribosomal protein S30 fusion)
- PSMB3 (proteasome 20S subunit beta 3)
- S100A3 (S100 calcium binding protein A3)
- MBD3L5 (methyl-CpG binding domain protein 3 like 5)
- TIMM10 (translocase of inner mitochondrial membrane 10)
- POLR2L (RNA polymerase II, I and III subunit L)
- PSMB6 (proteasome 20S subunit beta 6)
